Organism: Homo sapiens
Source: Enrichr library RNAseq Automatic GEO Signatures Human
Set type: genes differentially expressed between conditions of a GEO RNA-seq study

Up-regulated or higher (250):
TMED7-TICAM2 RP4-706A16.3 AP5S1 ZGRF1 RAD9B RPL21P1 CTRC APOBEC2 OAS3 RPS27L AC138035.3 AHCYL2 INHCAP PROX2 TOR1AIP2 DDX21 SLC9A5 AC087163.2 SLC6A6 TBC1D26 TMC1 SACM1L EFCAB8 LRRN2 RTEL1
HNRNPA1P53 MC1R EDA2R FLJ42102 SLC39A10 RGPD8 ZNF407 SRXN1 COL6A3 RP11-321N4.5 ELFN2 EBF3 ZNF143 COL7A1 MYH15 UNC5CL ZNF80 TRIM7 AKR1C7P RP11-195F19.5 SLFN13 ZNF117 STAG1 VAV3 BTN3A3
ADNP2 CTD-2083E4.5 RP11-106M3.2 INTS4P1 FN1 LRP1 MDK CDH23 AP005901.1 LBHD1 SPICE1 RP11-544M22.13 H2BC19P TNXB DPY19L3 HGD PIPOX C4A HOMER2 SNX29P2 AVIL NOL3 GPR152 CCDC146 AC007040.11
KATNAL2 RP11-108O10.8 AC026348.1 ZBTB11 PRRG4 C5AR1 DDB2 RAD50 EPB41L2 RABL3 ANAPC1P1 ILDR2 CTNND1 RLIMP2 PRDM15 DNAH7 SLC6A13 NDUFV2P1 PHC1 KCTD16 ARL15 HCG4P11 TMEM176B DRC8 HMCN1
BTN2A3P CATSPERB PYGL UPK2 EEF1DP2 VTI1A ZFP91-CNTF ZNF778 AC004556.1 KCNT1 TRIM22 ZNF124 ABC13-47488600E17.1 CARMIL1 CABP4 CCDC17 SORT1 DISC1 POLH RP1-241P17.4 OR52N4 UBXN8 RP11-33O4.2 UNC13B PMEL
BTN3A1 AC093616.4 PTENP1 GS1-259H13.13 STAC2 CYP4V2 TIMD4 RP11-443P15.2 PKD1L1 PER3 TSPOAP1 SIGLEC16 PPP1R13L RP11-403I13.10 AK9 USP49 ALPK3 NEB PCDHGA2 GARIN1A UMODL1 FRMD3 ACOT12 GPR179 FUT3
SLC13A3 ABCC2 IBA57 CIP2A JAKMIP3 CCDC78 PIWIL2 EIF2S2P4 DNAH1 TG ZNF484 CELSR3 ADAMTSL4 RP11-454F8.2 HMGB3P4 RP11-745O10.4 GCLC CTD-2287O16.1 RP11-30L15.4 CCDC136 CFAP44 AC006486.9 CLPB URB1 MTND1P8
RPS6KA2 PAQR6 KCND1 AEN CYP4F8 RP11-529F4.1 TMEM178B CTD-3088G3.8 AC000095.9 ADGRD1 CLHC1 AC007192.4 HYPK TTC41P HIP1 GALNT4 CFAP144P1 HYDIN2 PLXNA2 UNC45B TXNRD1 VWA3A BLTP2 SMG1P2 ZDHHC11
DNAAF11 FLACC1 WASF1 RP11-47I22.4 ZFAT RP11-382D8.5 AC009133.23 KIAA1614 AMH MTCL3 RP11-544O24.2 TRIM9 TNFRSF10B ZBTB40 RP11-492D6.3 CTC-523E23.10 PPRC1 ZNF341 RP11-651P23.4 LOXL2 CNTNAP3B RBP5 CH17-64J14.4 CTAGE15 GNRHR2P1
ERCC6L2 IGSF9B DDI2 ZC3HAV1 KNTC1 C4orf50 GOLGA7B DOK6 STK31 RP1-37E16.12 GPR83 TREML1 MGAT5B C21orf140 BICRAL DNHD1 LSM12P1 FNDC7 RP1-309K20.6 HOATZ GOLGA8M LCN15 PTK2 SPATA6L CTD-2192J16.22

Down-regulated or lower (250):
ABHD12, ABHD14B, ABHD17AP5, ABHD6, AC004980.9, AC006011.4, AC009060.2, AC009950.1, AC010970.2, AC144530.1, ACAA2, ACBD4, ACBD6, ACSF2, ADCK5, AGAP3, AKIP1, AKR1B1, AKR7A2, AMN, ANG, AP000350.10, AP003419.11, APP, ARMCX5,
ARSB, ARVCF, ASB13, ATF4P3, ATP13A2, BAD, BBS1, BCL6, BCS1L, BEGAIN, C16orf96, C1orf159, C21orf58, C22orf15, CARM1, CBY1, CCDC167, CCDC180, CELSR2, CH17-5A7.1, CH507-9B2.9, CHCHD3, CHD1L, CHPT1, CHST2,
CLIC1, CLIP2, CNN3, COMMD4, COMTD1, CSPG4P10, CSRP1, CTD-2369P2.12, CTD-2574D22.6, CYP4F30P, DALRD3, DBNDD2, DEF8, DHRS11, DLG3, DLL1, DMRTC1, DNAJC25-GNG10, DNAL1, DNMT3B, DTD1, DTNB, DTNBP1, DTX3, DTX4,
DUSP14, DVL1, DZANK1, EEF1AKMT2, EHBP1, EIF3CL, ERCC1, FAAP20, FAHD2A, FAM219B, FAM27E3, FANCC, FBF1, FBXO46, FBXO6, FFAR2, FGF23, FGFR1, FKBP8, FLOT1, FOXP4, GCHFR, GFI1, GLS2, GNA11,
GNG5, GOLGA2P7, GPAT3, GPD1L, HCST, HDAC8, HERC2P9, HMGB1P5, HNRNPA1L3, HRH2, HS2ST1, HSD17B8, IER5L, IFT52, IFT54, INPP5E, ITFG1, ITGA3, ITPK1, KIF3C, KRT18, LDAF1, LIMA1, LLNLF-173C4.2, LRRN1,
LXN, MAGEF1, MAMLD1, MICU1, MIR1199, MNAT1, MPP2, MPZL2, MRC2, MT1X, MT2A, MTERF2, MYCBP, NAALADL1, NBAS, NCOR2, NEK3, NFIL3, NIBAN2, NLRX1, NPFF, NRXN3, NUCB1, NUP93, P3H3,
P4HA1, PCSK5, PGAP2, PGM1, PHYH, PLEKHG4, PLEKHN1, PLXNA1, POGLUT3, POLD2, PON2, PPA2, PPDPF, PPOX, PPP1R16A, PPP2R3B, PRB3, PRDM10, PRKAG2, PRPSAP1, PRR5, PSMC1P1, PSTPIP2, PTMAP5, PTTG1,
PWWP2B, PYCARD, QNG1, RAB11FIP3, RAB9B, RAD51AP1, RIMBP3, RP11-113I24.1, RP11-1180F24.1, RP11-34P13.15, RP11-432B6.3, RP11-466H18.1, RP11-51O6.1, RP11-734J24.1, RP11-756A22.7, RP4-539M6.19, RPL41P2, RPS24P8, RSRC1, SAMD10, SAPCD1, SAV1, SCPEP1, SEPTIN8, SF3A2,
SLC18B1, SLC22A17, SLC25A10, SLC25A23, SLC30A1, SLC39A13, SLC43A1, SLC4A11, SLC66A2, SMIM3, SMS, SNAPC2, SOCS1, SPPL2B, SSBP2, SSH3, STARD10, STK25, STK39, STX11, TAS2R31, TEDC1, TELO2, THOP1, TKFC,
TMCC2, TMEM106C, TMEM14C, TMEM254, TP53I13, TPX2, TRBV12-3, UBE2E3, UBE2SP2, UQCR11, VWA8, WARS1, WDR54, WDR70, WFS1, ZFTA, ZNF204P, ZNF223, ZNF358, ZNF385C, ZNF428, ZNF446, ZNF709, ZNF768, ZWINT

Gene list: Gliotoxin Aspergillus Fumigatus Metabolites GSE135184 1
Study: GSE135184
